9hr bromobenzene
Rattus norvegicus, Enrichr library TG GATES 2020

Set type: genes differentially expressed in rat or human cells and tissues after a compound
Resource: https://toxico.nibiohn.go.jp/english/

Genes (672):
Aass, Abca1, Abcc2, Abcc3, Abcc4, Abcg8, Abhd15, Ablim1, Ablim3, Abtb3, Acaca, Acat2, Acly, Aco2, Acot1, Acot2, Acot3, Acot4, Acsl3, Acsm3, Acss2, Acyp1, Adamts7, Adgrl1, Adh4,
Adprm, Adra1b, Afg3l2, Agpat2, Agxt2, Ahctf1, Aig1, Aimp2, Akap1, Akirin2, Akr1b15, Akr7a3, Alad, Aldh1a1, Aldh5a1, Aldoa, Alkbh1, Amigo1, Anapc16, Apcdd1, Apol7a, Aqp8, Arih1, Arl4a, Arpp19,
Arrdc4, Asf1a, Asl, Asns, Aspa, Atad3a, Atf1, Atf4, Atp1b1, Atxn7, Atxn7l1, Avpr1a, B3galt4, B3gnt2, Baz1a, Bcat2, Bcl3, Bco1, Bfar, Bkgd, Bmf, Bnip3, Brd1, Brd4, Brix1,
Btbd2, C1h19orf12, C1h19orf48, C2h4orf46, C5h1orf210, Ca2, Carhsp1, Cars1, Cav2, Ccar1, Ccdc86, Ccl5, Ccnd1, Cdip1, Cdk2ap2, Cdt1, Cebpz, Cenpk, Cep76, Cgn, Chac1, Chd1, Chd9, Ciapin1, Cinp,
Cited2, Clcn6, Cldn10, Cldn3, Clip2, Clock, Clpx, Cobl, Coq8a, Cpt2, Crat, Creg1, Creld2, Crip2, Crot, Cryl1, Cryz, Cstf3, Cwc22, Cyb5b, Cyfip2, Cyp17a1, Cyp26b1, Cyp2c22, Cyp4a1,
Cyp4a3, Cyp4v3, Cyp51, Cyp7a1, Dbp, Dbr1, Ddah1, Ddx18, Ddx20, Ddx21, Dhcr7, Dipk2a, Dnajc2, Dpy19l3, Dtx4, Eaf1, Ech1, Eci1, Edem1, Edrf1, Eef1e1, Eif1-ps3, Eif1a, Eif2b3, Eif2s1,
Eif3a, EIF3J1, Eif4ebp1, Entpd5, Epb41, Ephx1, Ercc6, Erg28, Eri2, Ero1b, Esf1, Etfrf1, Etnk2, Fads1, Fads2, Fasn, Fastkd5, Fat1, Fbxo30, Fchsd2, Fdft1, Fdps, Fdx2, Fgf1, Fgf21,
Fkbp4, Flvcr2, Fmo4, Fnip1, Foxn2, Fzr1, G0s2, Gabarapl1, Gadd45a, Galnt1, Gar1, Gars1, Gart, Gas5, Gas6, Gch1, Gclc, Gclm, Gdf15, Ghitm, Gmcl1, Gmppb, Gnai3, Gnl2, Gnl3,
Golm1, Golt1a, Got1, Gpatch4, Gpcpd1, Gpd2, Gpn2, Gpr108, Gpr68, Gprc5c, Gramd2b, Gsap, Gsr, Gsta3, Gtf2h1, Gtf3c4, Gtpbp4, Gucy1b2, Hace1, Hamp, Hao2, Hccs, Hdc, Hdhd3, Hdip1,
Heatr1, Hectd2, Hes6, Hlcs, Hmgcr, Hmgcs1, Hmox1, Homer1, Hopx, Hpgd, Hsd17b2, Hsd17b7, Hspb8, Htatip2, Hycc2, Hyou1, Id2, Idi1, Ier3, Ifit1, Ifit2, Ifrd1, Igfbp1, Il33, Imp3,
Impact, Inhbe, Insig1, Insig2, Ints6, Ipo5, Ireb2, IRGM1, Islr, Itga9, Itpr1, Jmjd6, Josd1, Jpt2, Jun, Jund, Kansl1, Katna1, Kbtbd2, Kctd2, Kctd20, Kctd5, Kctd6, Kdm2a, Keap1,
Khnyn, Kiaa0232, Kif20b, Klf11, Klf4, Klf6, Klhl21, Krr1, Kti12, Kxd1, Large1, Lclat1, Lgals8, Lgsn, Lims2, Lin7a, Lnx2, LOC100909928, LOC100912041, LOC102549203, LOC102550246, LOC102552343, LOC102552369, LOC102554026, LOC102555400,
Lrat, Lratd2, Lrig3, Lrp2, Lrp3, Lrrc47, Lss, Ltv1, Luc7l1, Ly75, Mab21l3, Macir, Maff, Mafg, Mafk, Manea, Manf, Map2k6, Mars1, Mat2a, Mbnl2, Mcpt1, Mcrip2, Mdm2, Mdm4,
Me1, Med7, Mettl14, Mettl16, Mex3b, Mga, Mgam, Mgat4b, Mindy3, Mipol1, Mix23, Mknk2, Mllt10, Mmgt1, Morc2, Mphosph10, Mrm3, Mrpl47, Mrpl52, Msmo1, Mvd, Mvk, Mxi1, Myc, Myo18a,
Naa15, Naa30, Nars1, Nat8, Nat8f5, Nav2, Nceh1, Ncoa5, Ndst1, Ndufaf4, Cdk8, Nfe2, Nfkbiz, Ngdn, Nherf1, Nifk, Nip7, Nle1, Nmd3, Nob1, Noc2l, Nol8, Nolc1, Nop16, Nop56,
Nop58, Nopchap1, Nostrin, Nqo1, Nr0b2, Nr1d1, Nr1h4, Nrep, Nrip1, Nsdhl, Nsfl1c, Nt5e, Ntmt1, Nufip2, Nup153, Nup35, Nup58, Nupr1, Odf2l, Onecut1, Osgin1, Otud1, Otud6b, P2rx7, Pabpc1l2a,
Pafah1b2, Pak1ip1, Pard6b, Parp14, Parp16, Pcsk9, Pdia4, Pdrg1, Pdzph1, Pelo, Per2, Pex11a, Pgam5, Pgpep1, Phtf1, Pip4p2, Pisd, Pklr, Pla2g12a, Plekha1, Plgrkt, Plin5, Plk2, Pls1, Plxna2,
Plxnb2, Pmepa1, Pmvk, Pno1, Pnpla3, Polr1b, Polr1e, Polr1f, Polr3g, Poteml2, Ppan, Pparg, Ppat, Ppcs, Ppil4, Ppm1k, Ppp1r10, Ppp2r2d, Ppp2r5e, Ppp4r3a, Pprc1, Prcd, Prmt2ip, Prmt3, Prmt5,
Prmt7, Procr, Proser2, Prxl2a, Psat1, Psmd5, Ptpn21, Ptprf, Pus3, Pus7l, Pvr, Qtrt1, Rab30, Rab40b, Rad17, Raf1, Rarb, Rars1, Rasd2, Rbm15, Rbm17, Rbm34, Rbms1, Rbmxl1, Rcan1,
Rcbtb2, Reps2, Resp18, Rffl, Rhobtb1, Rif1, Riok1, Riok2, Riok3, Riox1, Ripk2, Rmp24, Rnf113a2, Rnf138, Rnf141, Rnf170, Rnf4, Rnps1, Rpf2, Rpp38, Rrp12, Rrp15, Rrp7a, Rrs1, Rtn4rl2,
Rxrg, Sars1, Sash1, Sc5d, Scaf11, Scap, Sdc1, Setd4, Sfpq, Sh2d4a, Sh3bp5, Sh3gl3, Shank2, Siah1, Sik2, Simc1, Slc10a2, Slc16a6, Slc17a3, Slc1a2, Slc1a4, Slc22a5, Slc25a1, Slc25a23, Slc29a1,
Slc30a1, Slc35b1, Slc35e3, Slc38a2, Slc3a2, Slc40a1, Slc41a3, Slc43a1, Slc44a4, Slc48a1, Slc4a4, Slc5a3, Slc7a1, Slc7a11, Slc9a6, Slco2a1, Smad5, Smim1, Smn1, Snx16, Sowahb, Spink1, Spryd7, Sqle, Sqstm1,
Srebf2, Srfbp1, Srgap2, Srxn1, Ssx2ip, St8sia3, Stac3, Stard4, Stbd1, Stk17b, Dst, Supt20h, Tacc2, Taf1d, Taf4b, Tasor2, Tbc1d31, Tcea3, Tef, Tent4b, Tent5a, Tex10, Tfap4, Tfcp2, Tfe3,
Tgif1, Tgm1, Tgs1, Thoc5, Thrsp, Ticam1, Timcc, Timm8a1, Timm9, Tm2d3, Tma16, Tmcc1, Tmcc3, Tmem11, Tmem144, Tmem185b, Tmem62, Tmem86a, Tnfrsf12a, Tnfrsf1a, Tnrc6a, Tom1l2, Tomm5, Topbp1, Tor3a,
Tp53inp2, Tp53rkb, Tpr, Trib3, Trim27, Trmt1, Trmt10c, Trmt6, Trmt61a, Tsc22d1, Tsc22d2, Tshz1, Tsku, Tsr1, Ttc36, Tuba4a, Tubb4b, Tut1, Txlng, Txnrd1, Tyk2, Ube2j2, Ube2o, Ubtf, Ugdh,
Ugt2b1, Unc5cl, Unkl, Usp10, Usp3, Uspl1, Utp15, Utp25, Utp3, Utp4, Vasn, Veph1, Wasf1, Wdr12, Wdr3, Wdr43, Wdr75, Wdr91, Wwc3, Xpot, Yars1, Ybx3, Ypel5, Ythdf2, Zbtb21,
Zbtb35, Zc3h8, Zdhhc7, Zfand2a, Zfand5, Zfas1, Zfp202, Zfp280d, Zfp455l1, Zfp568, Zfp593, Zfp598, Zfp622, Zfp639, Zfp654, Zfp655, Zfp703, Zfp764l1, Zfp770, Zfyve1, Zfyve21, Zrsr2-ps1
